Gene list: Transcription Zfp281 Sustains Ctla-4 GSE135968 1
Species: Mus musculus
Database: Enrichr library RNAseq Automatic GEO Signatures Mouse
Study: GSE135968
Set type: genes differentially expressed between conditions of a GEO RNA-seq study

Up-regulated or higher (250):
Gm5619, Golm2, Mgat5, Icam1, Iqsec1, Tgfb3, Reck, Bnip5, Cxcr4, Epb41, Fam216a, Map1lc3a, Gm15710, Pde7b, Tent5a, Dennd5a, Chst15, Brpf3, Pim1, Wdr62, Ctla4, Tmem64, Acvr2b, Rcbtb2, Dntt,
Cyth4, Phf19, Neil1, Gpx4, Lgmn, Inf2, Camsap2, Phactr4, Tubb2a, Pak1, Slc6a19, Ca2, Tnfrsf18, P2ry10, Ndrg3, Parp8, Samsn1, Rgs1, Ctla2a, Adk, Spdl1, AC139131.1, Plscr3, Hip1r, Trpc2,
Thada, Scart1, Gm11263, Ethe1, Aldh7a1, Dhrs3, Gm33707, Cnst, Stc1, Mknk2, Jmy, Asb2, Ugcg, Gm8494, Emilin1, Gm43028, Sptb, Spock2, Tubb2b, Amd2, Basp1, Lpxn, Arl5c, C9orf72, Exosc6,
Ramp3, Sox4, Kdm4d, Endod1, Marchf9, Ar, Stard5, Cd8b1, Gm13864, Abcb1a, Eomes, Wdtc1, Cpne8, Myo18a, Prkca, Tmem176a, P2ry14, Rundc3b, Slc43a1, Sack1d, H2-Q2, Rps10-ps2, Ccr2, Chdh, Crbn,
Mbnl1, Irak3, Trps1, Gm7206, Gm10110, Il2rb, Lrrc8d, Pde4b, Ehd3, Dap, Sla2, Gm13835, Ctla2b, Vps37b, Tut4, Itga9, Eng, Sgip1, P2rx7, Marveld1, Tmem176b, Irf6, Pja1, Ly6e, Zfta,
Capn11, Gm37988, Gm10157, Maff, Ccr7, Bhlhe40, Lamc1, Prkar2b, Phlpp1, Abcb1b, Ifngr1, Xdh, Dusp10, Prg4, Gramd2b, Trim16, Cacng4, Tex2, Frat2, Caskin2, Baiap3, Mxi1, Map3k10, Tnk2, Pafah1b3,
Stk4, Myb, Rnf125, H2-Ob, Rgs2, Gadd45b, Lxn, Dipk2a, Rell1, Vat1, Actn2, Fmo1, Snx18, Ppm1l, Stat5a, Itpr1, Sox13, Slc25a35, Klf11, Sipa1l1, Tbc1d4, Scart2, Pcsk1, Tex35, Tnfaip3,
Gm12537, Eif2ak3, Dglucy, Dgat1, Sfn, Ncaph, Cbx2, Map3k14, Pgpep1, St3gal4, Emb, Lrrc8b, Flot2, Stat5b, Gm13123, Trav6n-5, Rnf216, Dennd4a, Cenpl, Gm43552, Klhl24, Neurl3, Ms4a4c, Gm12669, Zfp358,
Stat4, Cbx6, Epas1, Ccr5, Il4ra, Otud1, Ets2, Pde4d, Ncf1, Zeb1, Ubash3a, RP23-325D10.3, Syde1, Heca, Tigit, Ift80, Slc28a2b, Rps8-ps1, Trav7-3, Cdkn2d, Mxd4, B3gnt9, Zbtb1, Rpl30-ps9, Dusp16,
Mgat4b, Myo6, Ikzf2, Il12rb2, Fanci, Gm44790, Ly6c1, Tjp3, Abcb9, Castor1, H3f5, Slc39a4, Gls2, Stxbp1, Nck2, Ccr9, Ccng2, Plagl1, Tspan9, Nlgn2, Cntln, Cul7, Art4, Smap2, Gimap7

Down-regulated or lower (250):
1110032F04Rik, 2900026A02Rik, 3830403N18Rik, 4930426L09Rik, Abhd11, Ablim2, Abtb3, Acsbg1, Acvrl1, Adam19, Adamts3, Adamts6, Adarb1, Adgrg3, Ampd3, Amz1, Angptl2, Angptl4, Anxa11, Apobr, Apoo-ps, App, Appl2, Arhgap29, Atp9a,
Bach1, BC021614, Bcl2, Bdh2, Begain, Bmi1, Cacna1a, Cacnb3, Card9, Casp3, Ccnd2, Cd177, Cd40lg, Cd96, Cdc14b, Cdc42bpb, Cdcp1, Cdh23, Chd3, Chsy1, Ckb, Cnksr3, Cracdl, Csf2ra, Cul9,
Cyp4v3, Dapk1, Ddx19a, Dhrs9, Dlg4, Dnmt3a, Dpep2, Dse, Dtx1, Dusp6, E330034G19Rik, Ecm1, Eef2k, Elavl3, Elovl7, Epb41l1, Ephx1, Espn, Etnk1, Fads6, Fam110b, Fam174b, Farp1, Fasl, Fbxw8,
Fndc8, Foxred2, Fsd2, Fstl4, Ftl1-ps1, Fut2b, Fzd10, Galnt10, Gas2, Gata1, Gdpd5, Ggt7, Gm10051, Gm10233, Gm10268, Gm14308, Gm14416, Gm14418, Gm15421, Gm16459, Gm17641, Gm20691, Gm3355, Gm3512, Gm3636,
Gm5075, Gm7420, Gm8108, Gm8730, Gprc5b, Gprin3, Gramd1b, Gsn, Gucy1b1, Gvin-ps4, H4c4, Hectd2, Hey1, Hivep3, Hook1, Hs3st3b1, Icos, Id2, Iffo2, Ifnz, Igsf23, Ipcef1, Ipo4, Kazn, Kcna2,
Kif13a, Kif15, Klhl4, Ksr2, L1cam, Lin7b, Lipg, Lrrc75b, Lss, Lta, Lysmd2, Maged1, Man1c1, Maneal, Mansc1, Mcoln3, Mecr, Mfsd2a, Mpc1-ps, Mpzl3, Myo5c, Nacc2, Nat8f3, Nav2, Ncf4,
Ncs1, Nhsl1, Nlrp6, Nol6, Npas4, Pacsin1, Pcdhgb6, Pcdhgb7, Pcdhgc3, Pcgf2, Pcsk4, Pdcd1, Pde2a, Pde4c, Pde8a, Pdlim4, Per2, Pfas, Pglyrp1, Phactr2, Piezo1, Plcb4, Podnl1, Polr1b, Pou2af1,
Ppm1j, Ppp1r36dn, Prkar2a, Pros1, Ptpn6, Pxylp1, Rab11fip4, Rap2b, Rasal1, Rbpms2, Rhoc, Rnf122, Rnf32, Rnf43, Rorc, RP23-316L10.2, RP23-41B18.5, Rrp1b, Rundc3a, Runx1, Sall2, Septin11, Sfmbt2, Sgk3, Sh3rf1,
Slamf1, Slamf7, Slc16a3, Slc17a9, Slc1a5, Slc29a3, Slc2a3, Slc35g1, Slc39a10, Slc9b2, Slco4a1, Spef2, Spin2c, Srxn1, Ssbp4, St3gal1, Stc2, Syt14, Tacc2, Tafa3, Tagap, Tanc2, Tdrkh, Tgif2, Thy1,
Tmem38b, Tnf, Tnfrsf19, Tnfsf14, Trav11, Trav7d-3, Trub1, Tspoap1, Ubash3b, Unc5b, Usp28, Vipr1, Vsir, Wscd2, Xkrx, Xlr3a, Xlr3b, Zbtb7b, Zdhhc15, Zfp281, Zfp385c, Zfp467, Zfp608, Zfp862-ps, Zfp948
